Organism: Mus musculus
Source: Enrichr library HDSigDB Mouse 2021
Set type: gene signatures collected for Huntington's disease research
Resource: https://www.hdinhd.org/

Genes (10):
- Polh (polymerase (DNA directed), eta (RAD 30 related))
- Pcna (proliferating cell nuclear antigen)
- Polb (polymerase (DNA directed), beta)
- Mad2l2 (MAD2 mitotic arrest deficient-like 2)
- Poln (DNA polymerase N)
- Polm (polymerase (DNA directed), mu)
- Rev3l (REV3 like, DNA directed polymerase zeta catalytic subunit)
- Poli (polymerase (DNA directed), iota)
- Rev1 (REV1, DNA directed polymerase)
- Polk (polymerase (DNA directed), kappa)

Set: Interstrand Crosslinking Step 4: Translesion And DNA Synthesis And Ligation CHDI110
